Organism: Homo sapiens
Source: Harmonizome dataset NIBR DRUG-seq U2OS MoA Box Gene Expression Profiles
Set type: drug perturbation
Association: gene-drug perturbation associations by differential expression of gene following drug perturbation
Measurement: gene expression by RNA-seq

Increased expression (133):
CLPTM1L, UPP1, CLU, SELENOM, PHPT1, DNAJB2, ELOB, APLP1, SFTPA2, TBCB, FDXR, RPS18, GPX4, TIMP1, COX8A, APOBEC3B, RRM2, PLK5, CCDC167, CENPM, HSPB1, NAA38, KLRC3, ADM, CRIP2,
PTOV1, ATP6V0B, ID1, METAP2, CKB, ARPC4-TTLL3, RPL18A, CDC20, UBB, MYL6, SEC14L5, KREMEN2, DAD1, VPS28, RRAS, RPS28, MCRIP1, MFGE8, COMMD4, CCNI, FXYD1, RNASEH2A, CD320, ZDHHC12, RABAC1,
ASMTL, CD151, LTBP4, RPP21, CNN2, TMSB10, RPL28, NAXE, RPS16, CLCNKA, NDUFB7, TMEM160, AURKAIP1, ELFN1, CUL7, LIN37, DDAH2, DECR2, PPDPF, C6orf58, TNNT1, KCNQ2, B4GALNT1, SLC29A4, CSNK2B,
GRN, PDZD2, SNRPB, CHTF18, ADRM1, TLCD1, AGTRAP, FAM89B, POLD4, PTBP1, CELSR3, RNASEH2C, CAPNS1, BLVRB, RASGRP2, CDC34, C12orf57, NENF, ACOT1, NAT14, GAS6, TMEM219, FRG2C, CALM3, PAXX,
DTYMK, PPP1CA, FBF1, NRGN, HID1, GNB2, GAS2L1, MAPK12, DDB2, DYNLRB1, SMAD6, ZSWIM8, RPS5, KDELR1, AURKB, FLYWCH1, CRABP2, MORC4, SMAD2, MDK, RAB26, PIKFYVE, POLR2E, H6PD, FOS,
RPS15, PRAF2, CTXN1, PDXK, SPIB, RNF138, TMSB4X, NUDT1

Decreased expression (410):
FHL2 KRT75 SPARC HRNR SUGCT PCLO KLK6 KRT34 CNN3 RBP1 CPA4 TRIM16 CASP4 TGFBI FSTL1 MT1E SERPINH1 TPM1 PDLIM1 CXCL14 CCDC9B MT2A PEA15 S100A10 OCIAD2
PSORS1C1 CLDN4 TGM2 PLPP4 EVA1A CTSC RASGRF1 TNNT2 SYTL3 EDN2 TAGLN2 KRT81 TIMP3 TAGLN RUNX2 ENO1 CAPN2 LOXL1 KRT17 FGF1 COL5A1 ANXA2 NCF2 TMEM45A GLS2
GSTM4 MRPL14 PKIB MINDY4 ST6GALNAC5 EIF3E F2R SMIM29 BZW2 PMEPA1 JPT2 CYTL1 LAYN ZNF706 SHB MCAM BOLA3 RAC2 TUBB6 JPT1 CALM2 COTL1 PLEK2 ANXA8L1 WFDC3
ZC3H15 LETM2 FOLR2 PDLIM4 HR NME7 KRT33B URGCP-MRPS24 COL4A2 MIMS1 PIGW AKR1B1 PPIF ALOX5 GDPD5 CCDC80 IL7R MMP24 L1CAM AGPS PARVA SPANXB1 KRT8 WNT11 KRTAP2-3
DYSF EEF1B2 PARVG GPT2 ARG2 SLC3A2 CDC42EP3 EPB41L3 CCDC50 PHF20L1 FAM3C CREB3L1 PHLDB2 AXL PDLIM2 IDS EDARADD AJUBA VAMP5 TLN2 SH3RF3 TPT1 CD44 SPTB STEAP3
C1orf198 DNPEP TUBA1C NEDD9 RGS10 CKAP4 SARAF UCP2 CA12 NPPB SDC2 B2M GLCE BEST1 PXMP2 ST20-MTHFS SYNJ2 SMIM20 NDUFAF8 SESN1 LGALS3BP ALDH9A1 CDPF1 STRIP1 TRIM14
ARHGAP29 KRT18 RHOBTB3 GPRC5A RPL7 NBEAL1 MSMO1 COMTD1 TPST2 SERPINB8 CHD4 FGF21 ALDH3B1 BYSL OSBPL10 TPST1 FUCA1 PEBP1 PPP3CA PWP1 MYEOV GLI2 YTHDF3 APOL1 ZHX3
EXT1 RPL12 DCBLD2 NACA2 EIF4EBP1 PALLD AP1M2 KRT80 RCAN2 PTPMT1 CD59 ZXDB SHQ1 DYNLL2 PDGFRB AHNAK UNC13D OAS3 ERH CMTM3 CIAO2A PPA1 PSMB8 PYURF SDK1
SYTL1 MGLL CDH4 FKBP9 PRKCA INHBA MTCH1 MOB3B SPANXA1 COQ10A TBC1D22A SERPINE2 MDM2 OXCT1 PRAME LCTL TPD52L1 CALB2 RIPOR2 AADAT CRYAB ABI3 SRPX2 LAMB3 COL13A1
ENC1 EIF5 FUT8 NARS2 PRDX5 S100A3 SELENOT CIB1 MALT1 COG3 GFM2 TSPYL1 SMCO4 RPS6 FRMD6 COL4A1 EID2 AGFG2 SEMA3B PIGC TRAK2 EFEMP1 NAP1L1 PABPC1 INKA2
IFT46 EPHB3 RWDD2B ASAP1 EDIL3 S100A2 MGST1 SOX9 ANXA10 TSPAN3 CHML MAOA USP32 TLR4 ETFA IGFBP5 EID1 MAGEA12 SLC35F5 MAPK8 DDX1 AOX1 GNG4 PTPRN2 LCK
MYC GCDH FRMD5 TMEM167A SAAL1 RNF139 C1orf174 DBI INPP5D EXOSC7 NCS1 HSPA1B CDK4 ATG3 DHX29 HNRNPF AGAP6 SH3PXD2A PCBD1 PRKAB2 EIF4G2 ZNF395 KRT7 RPL9 GLRX
TRIP6 FTH1 BLOC1S6 MRPL33 RPL23A RPS27L MBOAT7 MTMR2 RCN1 PML ZNF106 NDUFS3 PIGBOS1 CMTM8 TBCA CATSPER1 XAGE5 DNAJC5 MLPH PKP2 SLC2A1 CSNK2A2 RPS20 SH2B3 MMP2
ADI1 PTP4A2 MAGEF1 INO80 ELFN2 PRKCH SH3BP5 BEX2 UIMC1 FLNA C5orf46 PLPP3 MAF SLC25A4 RPLP1 VBP1 FOXO6 KCNK1 MTSS2 FOXS1 GRB10 MPC1 PAIP1 SMAD3 ACCS
TMEM43 VAMP8 TGM1 EIF2B2 LYN IL32 CDC42 RAB32 SAP30L TARDBP GPR87 IVNS1ABP SAR1B GXYLT1 DMTF1 COX10 SERP1 MYO5B LPIN1 MICAL2 NPC2 MDC1 ADGRG1 UBL4A RIBC1
FAM117A NEK6 TRIM35 KDSR NDUFAF2 LOXL4 GSKIP TCF15 TBCE STX3 FBN2 RNF8 ATP6V1G1 CCL3L1 TOMM5 XPC AMZ2 SNCG NOTCH2NLC HPS4 FUCA2 VPS53 EDN1 SET RTL8C
MOCOS NR1D1 GTF2F2 CDYL2 RPL5 TMEM186 FASTKD1 TSLIG1 ETS2 MRI1

Gene set: CB-11-GB40_10uM
Dose=10uM, Smarca2-IN-6, ATPase SMARCA2, SMARCA4 Inhibitor targeting SMARCA2, SMARCA4 (Novartis, 145992229)
Link: https://pubchem.ncbi.nlm.nih.gov/compound/145992229
